# CPC006 U937 6H-valdecoxib-177.6

Organism: Homo sapiens
Source: Enrichr library LINCS L1000 Chem Pert
Set type: genes differentially expressed after treatment with a drug or compound
Resource: https://clue.io/

Up-regulated or higher (99):
- GDPD5 (glycerophosphodiester phosphodiesterase domain containing 5)
- ARMH3 (armadillo like helical domain containing 3)
- EIF2B3 (eukaryotic translation initiation factor 2B subunit gamma)
- MSX1 (msh homeobox 1)
- TANK (TRAF family member associated NFKB activator)
- BAIAP3 (BAI1 associated protein 3)
- VAPB (VAMP associated protein B and C)
- EXOSC4 (exosome component 4)
- C1QB (complement C1q B chain)
- DSP (desmoplakin)
- C1RL (complement C1r subcomponent like)
- ASCL1 (achaete-scute family bHLH transcription factor 1)
- ZNF83 (zinc finger protein 83)
- ADH5 (alcohol dehydrogenase 5 (class III), chi polypeptide)
- CETN1 (centrin 1)
- JUN (Jun proto-oncogene, AP-1 transcription factor subunit)
- ABR (ABR activator of RhoGEF and GTPase)
- ALPG (alkaline phosphatase, germ cell)
- CD33 (CD33 molecule)
- MIF (macrophage migration inhibitory factor)
- CDC14B (cell division cycle 14B)
- CUL9 (cullin 9)
- C1QA (complement C1q A chain)
- TNFRSF21 (TNF receptor superfamily member 21)
- HK1 (hexokinase 1)
- IRS4 (insulin receptor substrate 4)
- HLA-DRA (major histocompatibility complex, class II, DR alpha)
- EMX1 (empty spiracles homeobox 1)
- GREM2 (gremlin 2, DAN family BMP antagonist)
- CXCL3 (C-X-C motif chemokine ligand 3)
- STX1A (syntaxin 1A)
- FBXO9 (F-box protein 9)
- ZNF91 (zinc finger protein 91)
- AGO1 (argonaute RISC component 1)
- ARAP2 (ArfGAP with RhoGAP domain, ankyrin repeat and PH domain 2)
- FAM13B (family with sequence similarity 13 member B)
- PIP (prolactin induced protein)
- PYY (peptide YY)
- PIP4K2A (phosphatidylinositol-5-phosphate 4-kinase type 2 alpha)
- ARHGDIA (Rho GDP dissociation inhibitor alpha)
- ZPBP (zona pellucida binding protein)
- GAP43 (growth associated protein 43)
- CCND2 (cyclin D2)
- ACAA2 (acetyl-CoA acyltransferase 2)
- B4GALT3 (beta-1,4-galactosyltransferase 3)
- GCAT (glycine C-acetyltransferase)
- CDH3 (cadherin 3)
- ZRSR2 (zinc finger CCCH-type, RNA binding motif and serine/arginine rich 2)
- CDHR1 (cadherin related family member 1)
- ZWINT (ZW10 interacting kinetochore protein)
- ATP6V1E1 (ATPase H+ transporting V1 subunit E1)
- ASRGL1 (asparaginase and isoaspartyl peptidase 1)
- ANK2 (ankyrin 2)
- IL6ST (interleukin 6 cytokine family signal transducer)
- STUM (stum, mechanosensory transduction mediator homolog)
- EDA (ectodysplasin A)
- WASHC3 (WASH complex subunit 3)
- GRID2 (glutamate ionotropic receptor delta type subunit 2)
- ZNHIT2 (zinc finger HIT-type containing 2)
- TMEM230 (transmembrane protein 230)
- CNR1 (cannabinoid receptor 1)
- ENPP1 (ectonucleotide pyrophosphatase/phosphodiesterase 1)
- CPNE6 (copine 6)
- HS2ST1 (heparan sulfate 2-O-sulfotransferase 1)
- C2CD5 (C2 calcium dependent domain containing 5)
- ZNF821 (zinc finger protein 821)
- ADSL (adenylosuccinate lyase)
- PPIA (peptidylprolyl isomerase A)
- APMAP (adipocyte plasma membrane associated protein)
- CD3E (CD3 epsilon subunit of T-cell receptor complex)
- ACOX3 (acyl-CoA oxidase 3, pristanoyl)
- AAK1 (AP2 associated kinase 1)
- ELK4 (ETS transcription factor ELK4)
- LCOR (ligand dependent nuclear receptor corepressor)
- MYO10 (myosin X)
- MFNG (MFNG O-fucosylpeptide 3-beta-N-acetylglucosaminyltransferase)
- ATRAID (all-trans retinoic acid induced differentiation factor)
- DRD2 (dopamine receptor D2)
- EGFR (epidermal growth factor receptor)
- ERLIN1 (ER lipid raft associated 1)
- AP1S1 (adaptor related protein complex 1 subunit sigma 1)
- KIAA0753 (KIAA0753)
- DNAH3 (dynein axonemal heavy chain 3)
- NR0B2 (nuclear receptor subfamily 0 group B member 2)
- CLDN18 (claudin 18)
- CPD (carboxypeptidase D)
- IGFALS (insulin like growth factor binding protein acid labile subunit)
- SNCA (synuclein alpha)
- PPFIBP2 (PPFIB scaffold protein 2)
- SMYD3 (SET and MYND domain containing 3)
- PCK2 (phosphoenolpyruvate carboxykinase 2, mitochondrial)
- HNRNPA3 (heterogeneous nuclear ribonucleoprotein A3)
- BAX (BCL2 associated X, apoptosis regulator)
- ICA1 (islet cell autoantigen 1)
- DYNC2LI1 (dynein cytoplasmic 2 light intermediate chain 1)
- LEPR (leptin receptor)
- ZNF783 (zinc finger protein 783)
- MPZL1 (myelin protein zero like 1)
- CEP76 (centrosomal protein 76)

Down-regulated or lower (94):
ADAMTS8, ADGRE5, ADRB3, AHCYL2, ALOX5AP, ANGPT2, ANO10, AOX1, APBA1, ARHGAP28, ARHGEF6, ARID3B, ASGR1, ASPN, ATP6V0B, BEX4, BMP10, BMP15, BTC, C1orf35, CA12, CASP1, CBLB, CCDC33, CCR1,
CD24, CD6, CDK10, CLDN15, CNOT6, CNPY2, COL11A2, COX7C, CPA2, CPN2, CRIPT, CSRNP2, CTSD, CYP2A7P1, CYP51A1, DAP, DCPS, DDX10, DIAPH1, DICER1, DKFZP547G183, DMWD, DNAJC9, DPP6, DPYSL4,
DRD3, EAF2, ECEL1, EML3, EPOR, ERG, ERLIN1, ETF1, EVPL, FAM120A, FASN, FKBP4, FMO2, FOXG1, FXYD5, GFAP, GJB3, GOSR1, HCG4B, HRH3, IFNA14, IFT81, IGFBP1, JPT2, KCTD12,
KLHL22, MELK, NOL3, NR4A2, NRG1, OSER1, PAX8, PIGF, PREPL, PTMA, RIOX1, SESN1, SLC14A2, SMARCD2, SYNRG, TMEM8B, TUBB6, VPS26C, XBP1
